PLK4 knockdown 96h HT29
Homo sapiens, Enrichr library L1000 Kinase and GPCR Perturbations

Set type: genes differentially expressed after knockdown, knockout, mutation or overexpression of the named gene
Resource: https://clue.io/

Up-regulated or higher (300):
A4GALT, ABCA12, ABCC5, ABCD4, ACE2, ACKR5, ACSL5, ACTR3, ADAMTS7, ADAR, ADCY1, ADGRB3, ADIPOR2, AGRP, ANKRD2, APOL2, ARHGDIG, ARL5A, ASAP3, ASIC3, ATF6, ATP1B2, ATXN1, ATXN2, AVPR2,
BMP7, BTN2A3P, C13ORF41, CACNG3, CAPN10, CASK, CBLB, CBR3, CCDC40, CCDC70, CCIN, CCR3, CCR8, CD160, CD40LG, CD53, CDKL5, CDX2, CDX4, CELSR3, CFAP410, CFAP70, CHMP6, CHRNE, CHST5,
CIDEA, CLDN9, COL10A1, COPE, COX7C, CRACDL, CRB1, CREM, CRTC1, CRY1, CRYZ, CYP46A1, DARS2, DCAF4, DDN, DECR2, DGKQ, DHDDS, DHX32, DHX58, DISC1, DKFZP434A062, DLEC1, DLGAP2, DNAAF1,
DNAH6, DOCK6, DUX1, DYNC1LI2, DYRK1B, E4F1, ECE2, EIF3F, EMX1, EPHX3, ETV7, EVX1, EXD2, FAHD2A, FAM215A, FASLG, FBXO24, FER1L4, FHIP2B, FMO6P, FN3K, FOXO4, FOXP3, FUBP3, GALK2,
GAPDHS, GCDH, GDPD2, GIPR, GPM6B, GPR31, GPR50, GREB1L, GRIN2C, GRK1, GRM4, GSAP, GSTT4, HADHB, HDAC11, HDLBP, HIBCH, HLA-DOA, HNF4A, HOXA1, HS6ST1, IGFALS, IKZF2, IL18RAP, ISCU,
KCNA2, KCNA6, KCNIP2, KCTD17, KIAA0485, KIAA1654, KLF15, KLF17P1, KRT33B, LCN1, LHX2, LINC02249, LIPA, LLPH, LMF1, LOC100294145, LOC100506571, LOC145678, LOC157562, LYRM4, MAN2C1, MAP4, MAT2B, MATK, MCOLN3,
MED9, MKRN3, MLXIPL, MMP16, MRPL41, MT3, MT4, MTMR11, MUC3B, MVD, MYC, MYH6, NCR2, NDOR1, NDUFAF5, NDUFS4, NEMF, NEUROG3, NHP2, NIPAL3, NME5, NPC1, NPHP4, NPHS1, NUBPL,
OGFR, OPRD1, OR1F2P, OR2H2, OXCT1, PACRG, PAPPA2, PARN, PARP4, PCDH1, PCDH8, PCDHA2, PER1, PGK2, PIGQ, PKDREJ, PLA2G6, PLAAT2, PLEC, PLEKHH3, PLPBP, PNMA3, POLL, PRKAR1B, PRKX,
PRMT7, PRR3, PSD3, PSG1, PSMD4, PTCH2, PTGER3, PTGIR, PTPRS, PVT1, RAB40C, RAI1, RASA3, RBBP9, RBFA, RBP3, RDH8, RFX1, RGN, RNF13, RNF41, RPL21, RPL7, RPP38, RPS12,
RSAD2, RTF1, RUNDC3B, S100A5, SARDH, SEC31B, SEC61B, SEMA6D, SH3BGR, SH3GL3, SH3GLB2, SHH, SIRT5, SIT1, SIX1, SKI, SLC12A4, SLC12A9, SLC18A3, SLC24A1, SLC26A1, SLC49A3, SLC6A4, SLC6A7, SLC7A10,
SLCO1C1, SLITRK2, SMARCD2, SMC6, SOX1, SPG7, SRRM2, SRSF8, STK38L, SYT12, TBC1D29P, TBCD, TBX4, TCP11, TGIF1, THNSL1, TMCO6, TMEM259, TMEM8B, TNFRSF13B, TNPO2, TNR, TPSD1, TRAPPC9, TRAV8-3,
TREX2, TRIM48, TRMU, TSKS, TSNAXIP1, TSPAN1, TUT1, UBE2D3, UFL1, UGGT2, ULK4, URI1, VCX2, VDAC1, VRK3, VRTN, WDR59, WNT6, WWOX, ZBTB7B, ZNF14, ZNF224, ZNF226, ZNF446, ZNF646

Down-regulated or lower (300):
BMP4, ACSL6, EBLN2, THAP9, RTEL1, RASSF9, ANKRD34C, NDUFS3, RRP1B, OR2C1, ZNF611, SEMG1, OR7A10, CCT8, HAT1, TAF5, TRAIP, CELA2A, POLA2, SLC5A7, PKNOX1, ZNF175, TTLL4, PCNX1, COX10,
XKR8, FAM76A, TRPC6, LAP3, GRM8, RUSC2, PPIP5K2, HIC2, PHACTR4, GPR18, SKIL, SNX4, PAEP, CAV2, URB1, NALF1, TMEM115, PRUNE1, UBQLN4, MIOS, OR2J3, MAGEB1, CAPN1, GNAI3, SMAD4,
H4C5, GMEB1, AGPS, TOPBP1, MAT1A, SOX3, IFNA21, PLSCR3, ABI3BP, EPB41, NSF, KDM3B, KRT38, LOC100507164, BIRC5, SPAG5, IKZF1, PARVA, LATS1, CYLC2, PDC, NMNAT2, NRIP3, GABPA, PPP4R3A,
MPHOSPH10, MAT2A, GPR20, GH1, MAP6D1, NSUN7, ACAT2, ZBTB7C, MTF2, SLC15A2, PCDHGA3, PISD, AIPL1, GTF3C4, ADAM5, KIF22, S100A13, NKIRAS2, RAVER2, ELOA2, CHD2, FOXN1, ARPC1A, ARF3, LINC00837,
DCUN1D4, TYRO3, PCDHGC3, INPP5E, GSN-AS1, ALDOAP2, RASSF7, SLC25A21, GRIK3, SPHK2, GFOD1, PREX2, KIR3DL1, TCFL5, CDC6, CDCA8, NLRP3, CDC27, LINC01587, ART4, TIMELESS, KRTAP1-3, PRMT1, TLR1, KDM4D,
RAB3IL1, MIS18BP1, DDX56, TNFRSF21, PCMT1, UPK2, WDR82, EFNA5, SH3TC2, WDR62, TWF2, KPNA2, MARK2, RPS6, RGS13, KIF20B, NFYC, OR7A17, GMNN, TFEC, NEIL3, MDM4, WRAP53, POLD1, PRKRIP1,
CDCA3, ZPR1P1, CNOT4, TUBD1, CD300A, KPNA6, IDI2-AS1, BET1L, DYNC1I2, SMIM8, MED8, UBE2E1, FBXL5, OR5I1, MAML3, BAG4, GLE1, SBNO1, TEX13B, RGS17, BTBD18, UFD1, TP53BP2, CCNJ, NRXN1,
IQSEC3, PGAP4, ZCCHC4, MMP27, UBAC1, FRY, CHRNB3, DIAPH2-AS1, SRF, NBN, SSX7, SNX29P2, ARMC7, RHBDD3, IPO9, RELA, SPP2, NUP160, SF3A1, FRAS1, SOCS7, STAT5B, RUSC1, OCM2, THOC5,
RAB3GAP2, RASSF2, CCDC22, MTNR1A, VBP1, GLYAT, MBOAT7, LAMC2, SIVA1, GFM1, MAX, H4C7, BUB1, GOSR2, ADCYAP1R1, BTC, TLL1, PLP2, HNRNPU, AFG2B, MED21, PSMD1, ABCA11P, SNRPA, E2F4,
AMH, EXO1, RASAL2, DUSP3, EHD3, HSPA8, SLC7A4, ZBTB3, SERPINB10, USH2A, SAE1, TREX1, OR2J2, SLC25A30, RAB3D, PLCD1, RAB35, TSPAN7, PAPOLG, CENPO, PELI2, CCDC30, CRISP1, EIF1B, ATAD5,
H2AX, ABCD2, LOC100506935, SMC4, SCRG1, MAGEC3, EPM2A, TARDBP, MYOF, ZNF3, FOXE3, LMO7, APPBP2, FBXL18, UBE2A, DAZAP2, KIF2C, LGALS13, ZNF821, LOC100506162, OTUD4, TAT, SLC66A3, NAGLU, PRSS23,
ZMAT5, MAPK13, GABRA3, NUP54, RENBP, ADGRB2, STXBP2, SLC4A8, TUBA4A, GRHPR, BRCA2, DOC2B, CLN3, MTMR12, PAK3, DDI2, TOP3A, GNRHR, ATP1A3, RIMBP2, SMARCA1, NF2, DMAC2L, PGRMC1, HBS1L
